# CPC010 MCF7 6H-BRD-K82024442-10.0

Organism: Homo sapiens
Source: Enrichr library LINCS L1000 Chem Pert
Set type: genes differentially expressed after treatment with a drug or compound
Resource: https://clue.io/

Up-regulated or higher (41):
ACOX1, ACSL5, AK4, ARL2BP, ARMCX6, ATAD2, ATP2B1, BPIFA1, CALCRL, CAMSAP1, DLGAP1, EID1, ELAVL4, EPS8L1, FCGR2C, GFAP, GPRASP3, GRK5, HNRNPA3, IGF2R, IGFALS, IGFBP1, IGFBP2, LILRB3, MARS1,
MYDGF, NRG1, NUFIP1, PDIA6, PHC1, PKLR, PLPP1, POLR1HASP, PRY, WNT7A, WSB2, ZNF839, ZNF84, ZNRF4, ZP2, ZZEF1

Down-regulated or lower (41):
- ADAMTS7 (ADAM metallopeptidase with thrombospondin type 1 motif 7)
- HADHA (hydroxyacyl-CoA dehydrogenase trifunctional multienzyme complex subunit alpha)
- CMKLR1 (chemerin chemokine-like receptor 1)
- TSPAN3 (tetraspanin 3)
- FBXL6 (F-box and leucine rich repeat protein 6)
- NALF2 (NALCN channel auxiliary factor 2)
- CDV3 (CDV3 homolog)
- KIAA0509
- ALDOC (aldolase, fructose-bisphosphate C)
- RAB31 (RAB31, member RAS oncogene family)
- MYCBP2 (MYC binding protein 2)
- WASHC4 (WASH complex subunit 4)
- LDHC (lactate dehydrogenase C)
- WASHC3 (WASH complex subunit 3)
- BTG3 (BTG anti-proliferation factor 3)
- NQO2 (N-ribosyldihydronicotinamide:quinone dehydrogenase 2)
- TIMM9 (translocase of inner mitochondrial membrane 9)
- CD4 (CD4 molecule)
- AOAH (acyloxyacyl hydrolase)
- GOSR1 (golgi SNAP receptor complex member 1)
- FGFR2 (fibroblast growth factor receptor 2)
- ARMH3 (armadillo like helical domain containing 3)
- RFC2 (replication factor C subunit 2)
- SEMA3B (semaphorin 3B)
- NUBP2 (NUBP iron-sulfur cluster assembly factor 2, cytosolic)
- CYP4A11 (cytochrome P450 family 4 subfamily A member 11)
- TCF12 (transcription factor 12)
- MRPS2 (mitochondrial ribosomal protein S2)
- CPOX (coproporphyrinogen oxidase)
- EIF4EBP1 (eukaryotic translation initiation factor 4E binding protein 1)
- RFX5 (regulatory factor X5)
- FKBP1A (FKBP prolyl isomerase 1A)
- EGFR (epidermal growth factor receptor)
- RNMT (RNA guanine-7 methyltransferase)
- ESRRA (estrogen related receptor alpha)
- DSG2 (desmoglein 2)
- NRXN2 (neurexin 2)
- ANXA7 (annexin A7)
- EHMT1 (euchromatic histone lysine methyltransferase 1)
- SATB1 (SATB homeobox 1)
- CCL5 (C-C motif chemokine ligand 5)
